NPSR1 knockdown 96h HA1E
Homo sapiens, Enrichr library L1000 Kinase and GPCR Perturbations

Set type: genes differentially expressed after knockdown, knockout, mutation or overexpression of the named gene
Resource: https://clue.io/

Up-regulated or higher (300):
CLTA, ATG5, RGR, RINT1, LINC02249, IGH, IL18BP, H2BC15, MFAP1, STK17B, NDUFAF7, CLIC2, ORC4, POLA2, ICAM5, AKAP8, NLRP1, MYL10, BRSK2, PLAAT1, OBP2A, EHHADH, AVPR2, LIME1, TYW1,
PELO, SCO2, TSPO2, UBE2K, OSBPL2, CXCR1, C5AR2, SOX18, ENOPH1, TNS4, SNCA, BRD4, SLC43A3, CDK5R2, CHRNA1, RP2, ITGA9, MSR1, HABP4, CELSR3, CCDC87, RPS25, SART1, IL21R, CARD9,
ZBTB38, DAPK2, COQ8A, CNPY4, IREB2, NUMA1, C2orf42, ZNF205, MRPL57, MED9, NBR2, ETNPPL, MAP3K13, SERGEF, NR5A1, EWSR1, EDN2, PKP4, DGCR6L, CPNE6, HILPDA, RPLP2, HOXD9, INPP5K, RPS7,
MAGEB3, ADGRE2, HLA-DOA, PDE4DIP, TUT7, DCAF16, FGB, RAMP2, MAGOH, UFL1, CA5BP1, NRG2, ARSL, NR2C2, CEP152, CCR1, S1PR2, FOXE1, PDE7B, MARCHF5, ROBO4, LRRC19, ACAN, CNTN2, AVL9,
PRPF39, INTS6, FAM76A, DHX34, MRPL16, TOP3A, E2F3, CCR8, PRKACB, AAK1, C3orf18, RARB, L3MBTL1, ANKRD12, PLEKHH3, GSTM2, TBX1, ZSWIM1, DHX58, PRDM5, TCP10L, CFAP46, MACIR, PYGO1, HLA-DPB1,
TNS2, ZC3H11A, TMEM39A, STRA6, SRP72, PSME4, PCDH11Y, PDCD1, DIS3, CYP4F8, DTNB, PRIM2, OSER1, CLEC4E, LOXL2, SMAD6, GNAI3, CDX4, PPP2R5D, POU3F4, TNKS, MOSPD1, ZNF783, LRPPRC, SUPT7L,
LY6G6E, ZNF76, LIMD2, H3-4, SACK1E, MKRN3, MGAT5, CRACDL, RAB27A, RIGI, RBM22, PCCA, TMEM209, CALM2, DEPDC1, ZNF34, RAB40A, PA2G4, PRLH, SCN9A, RAPSN, SETDB1, LOC100131510, RNASEL, CASP9,
SLC24A1, DOHH, HYDIN, ATP2B3, PKNOX2, MMP25, SCAI, YARS1, BCAP29, CDK5RAP1, IFNA2, CNOT8, CDC73, RFX1, GNB5, PCSK6, PAK5, YWHAB, CREBZF, TTLL1, HLA-DRB6, PRKD1, TRIM10, GATC, PDGFA,
GNB1L, ELMO3, NMUR1, PRKCQ, TEKT2, ZNF234, SLC16A8, LARP1, ZNF227, SCARF1, CUL9, CYRIB, PRUNE1, BORCS8, C22orf31, TNFSF11, MBTD1, MTNR1B, MRPS10, SREBF1, ITGB1, ZKSCAN5, RNF121, AMHR2, CDH7,
PLEKHO1, ARHGAP12, SEPTIN11, SEC24D, KANK3, CA5A, RPL27, APOBR, SIGLEC8, ZFTRAF1, PWP2, DNAJC6, SDK2, DCUN1D2, UTP25, OCLM, DPEP3, GNL3LP1, DOK1, RSU1, GIPR, UBE2B, NCOA3, MALT1, BEST1,
CDC25C, STAT3, LRIG2, FAM224A, GVINP1, LINC00472, SLC7A6, KIT, LAP3, SKA1, GABARAPL3, MILR1, UST, HOXA7, CPNE1, SLC34A1, TOX4, PSMB8, PHEX, COL19A1, ZMYM1, CUL7, CYTIP, MAPK4, SLC28A1,
OR3A2, MAP2K7, FPGT, SHFL, MLH3, TLE6, HSD17B8, TBK1, AGAP2, HNRNPUL1, MNX1, RALGAPB, NFYA, EXOSC5, SMAD5, GUCY2F, HSPA6, SLC26A1, JAG2, TMA16, INE1, LMTK2, ATG12, TTLL5, TEX14

Down-regulated or lower (300):
LANCL2, PIAS3, NLGN1, TRMT61B, DPH5, VPREB1, SNX6, DGCR11, CEP135, RAD51D, KIF3C, FEV, OSBPL10, LINC00312, FETUB, DLK2, ZNF426, ARL8B, RNPEPL1, TFEB, OLFML1, ZPR1P1, RPL4, FLJ11710, MDM4,
JAK3, C10orf88, NCOA2, HECA, BMPR1B, PAK2, PIK3C2G, DDX43, FKBP1A, CENPB, GRIA1, ATP2B4, POU6F1, RND3, POLR3F, DEFA6, NCR2, ZMYND10, TUBA1A, DENND5B, ZNF440, WFDC8, DDAH1, MLX, EML1,
KIAA0485, CSRP1, CCN1, PSME3, KIAA0040, NELFE, LORICRIN, DMP1, PRUNE2, TEX2, SH3TC2, DUSP3, NPR2, DNASE2B, CLCN1, GSG1, PAWR, SLC49A3, GTF2A1, TTC31, DNAJC22, PNPLA3, SLC35C1, PES1, SDC1,
PPP1R12A, CCT5, CCN2, ABCD4, ANKMY1, SNRPB2, NXT1, ACRV1, FBXL8, TREH, FBXW4P1, RBBP7, FGF7, PXDC1, SDHA, SAC3D1, LPCAT4, ROM1, ZSCAN16, EPHA2, SLC5A2, ZWINT, PLA2G3, SEMA4F, TBC1D29P,
RFTN1, FN1, CACNG4, LHFPL6, MIA2, CLCF1, FYCO1, ZNF552, DYNC1H1, HAUS5, TYMS, IL24, SPAG7, EPPIN, NME1, SPP2, NIN, CORIN, NFKBIB, BMP1, TUB, RALGPS1, AMIGO2, AADAC, TIMELESS,
MTMR1, OTC, EFNB1, CAPNS1, NPTX1, SIRPB1, MPP2, NSUN7, PIGQ, YIF1B, NADK, ODF1, MFSD1, MAB21L4, SYNGR1, SMPD1, CD226, ATP8B2, CHFR, LIMS2, HNF4G, SMARCC2, ITFG1, ZNF747, COPS6,
STX4, VIM, IGHV5-78, IDH3B, GSTT4, OCM2, DIAPH1, RPS3A, P3H3, CRNKL1, LINC01565, NOP14-AS1, KDM1A, RNF208, TNFSF12, RHOF, DHRS9, WDR4, SRC, CD48, M6PR, KHDC1L, ZYX, FAABTP, ARHGAP1,
PDCL, CENPT, MINK1, SRPK1, PXDN, TPM2, FOCAD, KRT24, DCAF13, POMGNT1, B9D2, GAGE1, NEMP1, PRRC1, GUCA1A, ATP5PD, SMARCC1, ANXA2, OR1F2P, KCNMA1, MBD3, DRAM1, WRNIP1, CCDC22, ULBP1,
MTMR4, SCN7A, TMEM70, PTCD1, SCGB1D2, CEACAM6, CNGB3, KIFC3, CNN1, ONECUT2, AGBL2, TMSB15A, CHAF1A, ACTA2, RPL32, CMA1, LCE2B, MAP1A, SLC5A4, RPL6, RAN, DDX23, TMEM121, ZNF257, SLC10A3,
IST1, OR5I1, KLK14, PAX9, RAPGEFL1, DCP1A, REEP2, SIRT6, PHF2, MTSS2, CBX7, GPATCH4, PRAF2, AKAP9, MATN1, URGCP, EBLN2, DVL1, KCNA6, CHST10, TSPAN2, CDC25A, PTPRJ, USP49, PRPH,
TRPM1, NOP2, DESI2, FAM66D, ACTG2, CYP27B1, VSX1, RPS23, TWF1, ADAM8, NABP1, RPS4X, CCDC85B, KLHDC4, NDRG3, BRMS1, NFE2L1, FUT9, RPL13A, MAST2, HAGH, DICER1, PSMD1, TYRP1, VDAC1,
SETBP1, TBC1D5, ACAP2, RABGGTA, RFPL3, LAGE3, LOC646934, MANBA, NPTXR, PCNA, RBL2, CHRNA3, FKSG49, P2RX2, ATP9B, VPS41, NECTIN1, MADCAM1, GRK2, HYAL4, OS9, ERBB2, ZNF208, INTS5, ERP29
